Organism: Mus musculus
Source: Enrichr library HDSigDB Mouse 2021
Set type: gene signatures collected for Huntington's disease research
Resource: https://www.hdinhd.org/

Genes (95):
- Abhd13 (abhydrolase domain containing 13)
- Ankle2 (ankyrin repeat and LEM domain containing 2)
- Atp13a3 (ATPase type 13A3)
- Atp2c1 (ATPase, Ca++-sequestering)
- Azi2 (5-azacytidine induced gene 2)
- Bclaf1 (BCL2-associated transcription factor 1)
- Braf (B-Raf proto-oncogene, serine/threonine kinase)
- Bzw1 (basic leucine zipper and W2 domains 1)
- Cacnb4 (calcium channel, voltage-dependent, beta 4 subunit)
- Canx (calnexin)
- Caprin1 (cell cycle associated protein 1)
- Ccdc47 (coiled-coil domain containing 47)
- Cdc5lrt1 (cell division cycle 5 like, retrotransposed 1)
- Cpsf2 (cleavage and polyadenylation specific factor 2)
- Cul3 (cullin 3)
- Dhx15 (DEAH-box helicase 15)
- Eif3c (eukaryotic translation initiation factor 3, subunit C)
- Epha4 (Eph receptor A4)
- Evi5 (ecotropic viral integration site 5)
- Exoc3 (exocyst complex component 3)
- Far1 (fatty acyl CoA reductase 1)
- Fbxo11 (F-box protein 11)
- Fbxw11 (F-box and WD-40 domain protein 11)
- Fmr1 (fragile X messenger ribonucleoprotein 1)
- Fut9 (fucosyltransferase 9)
- Gpbp1 (GC-rich promoter binding protein 1)
- Gspt1 (G1 to S phase transition 1)
- Gucy1a2 (guanylate cyclase 1, soluble, alpha 2)
- Kansl1l (KAT8 regulatory NSL complex subunit 1-like)
- Kpna1 (karyopherin subunit alpha 1)
- Kpnb1 (karyopherin subunit beta 1)
- Ktn1 (kinectin 1)
- Lig4 (ligase IV, DNA, ATP-dependent)
- Lmbrd1 (LMBR1 domain containing 1)
- Lrrc49 (leucine rich repeat containing 49)
- Lrrtm2 (leucine rich repeat transmembrane neuronal 2)
- Lztfl1 (leucine zipper transcription factor-like 1)
- Man1a2 (mannosidase, alpha, class 1A, member 2)
- Mfap3l (microfibrillar-associated protein 3-like)
- Mosmo (modulator of smoothened)
- Mphosph8 (M-phase phosphoprotein 8)
- Myo9a (myosin IXa)
- Ncoa7 (nuclear receptor coactivator 7)
- Nol8 (nucleolar protein 8)
- Npepps (aminopeptidase puromycin sensitive)
- Nr3c1 (nuclear receptor subfamily 3, group C, member 1)
- Ocrl (OCRL, inositol polyphosphate-5-phosphatase)
- Otud6b (OTU domain containing 6B)
- Papolg (poly(A) polymerase gamma)
- Pcf11 (PCF11 cleavage and polyadenylation factor subunit)
- Pcgf5 (polycomb group ring finger 5)
- Pex1 (peroxisomal biogenesis factor 1)
- Phf20l1 (PHD finger protein 20-like 1)
- Pik3c3 (phosphatidylinositol 3-kinase catalytic subunit type 3)
- Pum2 (pumilio RNA-binding family member 2)
- Purb (purine rich element binding protein B)
- Rab30 (RAB30, member RAS oncogene family)
- Rabep1 (rabaptin, RAB GTPase binding effector protein 1)
- Rasa2 (RAS p21 protein activator 2)
- Rbm25 (RNA binding motif protein 25)
- Rlf (rearranged L-myc fusion sequence)
- Rock2 (Rho-associated coiled-coil containing protein kinase 2)
- Rsrc2 (arginine/serine-rich coiled-coil 2)
- Rtf1 (RTF1, Paf1/RNA polymerase II complex component)
- Samd8 (sterile alpha motif domain containing 8)
- Samtor (S-adenosylmethionine sensor upstream of mTORC1)
- Sec63 (SEC63 homolog, protein translocation regulator)
- Shoc2 (Shoc2, leucine rich repeat scaffold protein)
- Slc30a4 (solute carrier family 30 (zinc transporter), member 4)
- Slf2 (SMC5-SMC6 complex localization factor 2)
- Snx14 (sorting nexin 14)
- Spty2d1 (SPT2 chromatin protein domain containing 1)
- Srp72 (signal recognition particle 72)
- Suco (SUN domain containing ossification factor)
- Sv2b (synaptic vesicle glycoprotein 2b)
- Syncrip (synaptotagmin binding, cytoplasmic RNA interacting protein)
- Syt1 (synaptotagmin I)
- Tab3 (TGF-beta activated kinase 1/MAP3K7 binding protein 3)
- Taok1 (TAO kinase 1)
- Tasor (transcription activation suppressor)
- Tnks2 (tankyrase, TRF1-interacting ankyrin-related ADP-ribose polymerase 2)
- Trim23 (tripartite motif-containing 23)
- Trim33 (tripartite motif-containing 33)
- Trps1 (transcriptional repressor GATA binding 1)
- Ube2k (ubiquitin-conjugating enzyme E2K)
- Usp15 (ubiquitin specific peptidase 15)
- Usp33 (ubiquitin specific peptidase 33)
- Usp7 (ubiquitin specific peptidase 7)
- Vkorc1l1 (vitamin K epoxide reductase complex, subunit 1-like 1)
- Wdr47 (WD repeat domain 47)
- Wdr75 (WD repeat domain 75)
- Xpo7 (exportin 7)
- Yme1l1 (YME1-like 1 (S. cerevisiae))
- Ythdc2 (YTH domain containing 2)
- Zdhhc17 (zinc finger, DHHC domain containing 17)

Gene list: Striatum RNA M51 Module (Thistle1) PMID26900923
Study: PMID:26900923
